Organism: Homo sapiens
Source: Harmonizome dataset PerturbAtlas Signatures of Differentially Expressed Genes for Gene Perturbations
Set type: gene perturbation
Association: gene-gene perturbation associations by differential expression of gene A following perturbation of gene B
Measurement: gene expression by RNA-seq

Increased expression (35):
MED28 ADGRG5 MARCHF7 PCYT1A URB1 TRO SRFBP1 KLKB1 OIT3 DMGDH RBBP4 KRR1 PCGF1 LBX2 HSF1 KLHL14 PRSS23 SPATA6L TRIM46 SZRD1 SERPINA12 PHLPP2 TSR2 FGG WDR13
CHMP1A FANCF MZF1 SCTR DBH CRMP1 PEX6 ACOT8 PSIP1 MXRA7

Decreased expression (6):
PACRGL, PLK5, STRA13, CTNNB1, NME7, SCMH1

Gene list: Perturb_8365_KD_MACROH2A1/MACROH2A2_SRP293364
KD perturbation targeting MACROH2A1/MACROH2A2 in hepatoblastoma cell HepG2 cell line (Study accession: SRP293364) (PerturbAtlas)
